Salicylic acid_SW 900
Homo sapiens, Harmonizome dataset Tahoe Therapeutics Tahoe 100M Perturbation Atlas

Salicylic acid perturbation in SW 900 cell line (Tahoe Therapeutics)

Set type: drug perturbation
Association: gene-drug perturbation associations by differential expression of gene following drug perturbation
Measurement: gene expression by RNA-seq

Increased expression (100):
- VEGFA (vascular endothelial growth factor A)
- KCNMA1 (potassium calcium-activated channel subfamily M alpha 1)
- ASPH (aspartate beta-hydroxylase)
- TBC1D8 (TBC1 domain family member 8)
- ATP2B1 (ATPase plasma membrane Ca2+ transporting 1)
- EXT1 (exostosin glycosyltransferase 1)
- GRB10 (growth factor receptor bound protein 10)
- ERO1A (endoplasmic reticulum oxidoreductase 1 alpha)
- CD109 (CD109 molecule)
- CRIM1 (cysteine rich transmembrane BMP regulator 1)
- COPA (coat protein complex I subunit alpha)
- VIM (vimentin)
- HILPDA (hypoxia inducible lipid droplet associated)
- MYH9 (myosin heavy chain 9)
- PDLIM5 (PDZ and LIM domain 5)
- HNRNPA2B1 (heterogeneous nuclear ribonucleoprotein A2/B1)
- MAP4K4 (mitogen-activated protein kinase kinase kinase kinase 4)
- YWHAZ (tyrosine 3-monooxygenase/tryptophan 5-monooxygenase activation protein zeta)
- EZR (ezrin)
- PPP1R15A (protein phosphatase 1 regulatory subunit 15A)
- HIVEP2 (HIVEP zinc finger 2)
- MYOF (myoferlin)
- SLC2A3 (solute carrier family 2 member 3)
- CD55 (CD55 molecule (Cromer blood group))
- HNRNPH1 (heterogeneous nuclear ribonucleoprotein H1)
- AFDN (afadin, adherens junction formation factor)
- APLP2 (amyloid beta precursor like protein 2)
- HSP90AB1 (heat shock protein 90 alpha family class B member 1)
- NR3C1 (nuclear receptor subfamily 3 group C member 1)
- ANXA2 (annexin A2)
- PITPNC1 (phosphatidylinositol transfer protein cytoplasmic 1)
- NDRG1 (N-myc downstream regulated 1)
- RASAL2 (RAS protein activator like 2)
- FLNB (filamin B)
- TRIO (trio Rho guanine nucleotide exchange factor)
- FOSB (FosB proto-oncogene, AP-1 transcription factor subunit)
- FAM13A (family with sequence similarity 13 member A)
- WWTR1 (WW domain containing transcription regulator 1)
- PRELID2 (PRELI domain containing 2)
- SLC2A1 (solute carrier family 2 member 1)
- AKAP13 (A-kinase anchoring protein 13)
- VCL (vinculin)
- AKAP12 (A-kinase anchoring protein 12)
- SMAD3 (SMAD family member 3)
- TUFT1 (tuftelin 1)
- NTN4 (netrin 4)
- FLNA (filamin A)
- STC2 (stanniocalcin 2)
- PABPC1 (poly(A) binding protein cytoplasmic 1)
- MCL1 (MCL1 apoptosis regulator, BCL2 family member)
- FAT1 (FAT atypical cadherin 1)
- SHB (SH2 domain containing adaptor protein B)
- TIPARP (TCDD inducible poly(ADP-ribose) polymerase)
- MYO10 (myosin X)
- PTK2 (protein tyrosine kinase 2)
- RBM39 (RNA binding motif protein 39)
- INTS6 (integrator complex subunit 6)
- UBASH3B (ubiquitin associated and SH3 domain containing B)
- DUSP10 (dual specificity phosphatase 10)
- PLEC (plectin)
- FOS (Fos proto-oncogene, AP-1 transcription factor subunit)
- UBA6 (ubiquitin like modifier activating enzyme 6)
- NHS (NHS actin remodeling regulator)
- AHNAK (AHNAK nucleoprotein)
- MACF1 (microtubule actin crosslinking factor 1)
- IQGAP1 (IQ motif containing GTPase activating protein 1)
- NAV1 (neuron navigator 1)
- KMT2C (lysine methyltransferase 2C)
- PER1 (period circadian regulator 1)
- TGFB1 (transforming growth factor beta 1)
- CTBP2 (C-terminal binding protein 2)
- RUNX1 (RUNX family transcription factor 1)
- SLC4A7 (solute carrier family 4 member 7)
- GPATCH2L (G-patch domain containing 2 like)
- HSP90AA1 (heat shock protein 90 alpha family class A member 1)
- MGAT5 (alpha-1,6-mannosylglycoprotein 6-beta-N-acetylglucosaminyltransferase)
- ESYT2 (extended synaptotagmin 2)
- UBR5 (ubiquitin protein ligase E3 component n-recognin 5)
- PPFIBP1 (PPFIB scaffold protein 1)
- TSC22D2 (TSC22 domain family member 2)
- MBNL1 (muscleblind like splicing regulator 1)
- DST (dystonin)
- ABLIM1 (actin binding LIM protein 1)
- BNIP3L (BCL2 interacting protein 3 like)
- AGPAT4 (1-acylglycerol-3-phosphate O-acyltransferase 4)
- SPATS2L (spermatogenesis associated serine rich 2 like)
- PCBP2 (poly(rC) binding protein 2)
- CORO1C (coronin 1C)
- HNRNPA1 (heterogeneous nuclear ribonucleoprotein A1)
- RAB31 (RAB31, member RAS oncogene family)
- FOSL1 (FOS like 1, AP-1 transcription factor subunit)
- PCM1 (pericentriolar material 1)
- TPM3 (tropomyosin 3)
- ENO2 (enolase 2)
- HSPD1 (heat shock protein family D (Hsp60) member 1)
- CEMIP2 (cell migration inducing hyaluronidase 2)
- MEF2D (myocyte enhancer factor 2D)
- CCNL1 (cyclin L1)
- MSN (moesin)
- DYNC1H1 (dynein cytoplasmic 1 heavy chain 1)

Decreased expression (100):
- PTGS2 (prostaglandin-endoperoxide synthase 2)
- NRG1 (neuregulin 1)
- CYP1B1 (cytochrome P450 family 1 subfamily B member 1)
- NAMPT (nicotinamide phosphoribosyltransferase)
- SQSTM1 (sequestosome 1)
- ITGA2 (integrin subunit alpha 2)
- GAPDH (glyceraldehyde-3-phosphate dehydrogenase)
- ITGA1 (integrin subunit alpha 1)
- TMEM156 (transmembrane protein 156)
- OSMR (oncostatin M receptor)
- NPM1 (nucleophosmin 1)
- S100A6 (S100 calcium binding protein A6)
- TFPI2 (tissue factor pathway inhibitor 2)
- TMEM165 (transmembrane protein 165)
- HSP90B1 (heat shock protein 90 beta family member 1)
- KLHL5 (kelch like family member 5)
- CANX (calnexin)
- RPL26 (ribosomal protein L26)
- TAS2R14 (taste 2 receptor member 14)
- CENPF (centromere protein F)
- GCC2 (GRIP and coiled-coil domain containing 2)
- FN1 (fibronectin 1)
- TPT1 (tumor protein, translationally-controlled 1)
- SYT1 (synaptotagmin 1)
- MT2A (metallothionein 2A)
- HSPA5 (heat shock protein family A (Hsp70) member 5)
- RAI14 (retinoic acid induced 14)
- IFI27 (interferon alpha inducible protein 27)
- HIF1A (hypoxia inducible factor 1 subunit alpha)
- GLIS3 (GLIS family zinc finger 3)
- ASPM (assembly factor for spindle microtubules)
- PRRC2C (proline rich coiled-coil 2C)
- SFTPA2 (surfactant protein A2)
- CDCP1 (CUB domain containing protein 1)
- AHR (aryl hydrocarbon receptor)
- EREG (epiregulin)
- DENND5B (DENN domain containing 5B)
- FNBP1 (formin binding protein 1)
- ARL6IP1 (ARL6 interacting reticulophagy regulator 1)
- TMSB4X (thymosin beta 4 X-linked)
- ZBTB20 (zinc finger and BTB domain containing 20)
- PLEKHA5 (pleckstrin homology domain containing A5)
- GOLT1B (golgi transport 1B)
- ATP1B1 (ATPase Na+/K+ transporting subunit beta 1)
- SMOX (spermine oxidase)
- SERPINE2 (serpin family E member 2)
- RPS24 (ribosomal protein S24)
- DNAH5 (dynein axonemal heavy chain 5)
- SCD (stearoyl-CoA desaturase)
- GPCPD1 (glycerophosphocholine phosphodiesterase 1)
- RPS2 (ribosomal protein S2)
- IRAK3 (interleukin 1 receptor associated kinase 3)
- CD63 (CD63 molecule)
- IFI6 (interferon alpha inducible protein 6)
- RPL31 (ribosomal protein L31)
- PTMA (prothymosin alpha)
- SMIM14 (small integral membrane protein 14)
- DCBLD2 (discoidin, CUB and LCCL domain containing 2)
- NAP1L1 (nucleosome assembly protein 1 like 1)
- SOX5 (SRY-box transcription factor 5)
- EIF1 (eukaryotic translation initiation factor 1)
- DHRS3 (dehydrogenase/reductase 3)
- CP (ceruloplasmin)
- RACK1 (receptor for activated C kinase 1)
- RAB2A (RAB2A, member RAS oncogene family)
- MMP13 (matrix metallopeptidase 13)
- RPL11 (ribosomal protein L11)
- ZMYND8 (zinc finger MYND-type containing 8)
- ETV1 (ETS variant transcription factor 1)
- SLC25A37 (solute carrier family 25 member 37)
- ADAR (adenosine deaminase RNA specific)
- ETV6 (ETS variant transcription factor 6)
- FAM114A1 (family with sequence similarity 114 member A1)
- RBMS3 (RNA binding motif single stranded interacting protein 3)
- STAT1 (signal transducer and activator of transcription 1)
- B2M (beta-2-microglobulin)
- ZFR (zinc finger RNA binding protein)
- UBXN4 (UBX domain protein 4)
- CALM2 (calmodulin 2)
- CTSD (cathepsin D)
- RPL34 (ribosomal protein L34)
- HS2ST1 (heparan sulfate 2-O-sulfotransferase 1)
- AHI1 (Abelson helper integration site 1)
- IFI16 (interferon gamma inducible protein 16)
- RPL9 (ribosomal protein L9)
- ZNF217 (zinc finger protein 217)
- RPS12 (ribosomal protein S12)
- BNIP3 (BCL2 interacting protein 3)
- CDK13 (cyclin dependent kinase 13)
- BRAF (B-Raf proto-oncogene, serine/threonine kinase)
- TENM4 (teneurin transmembrane protein 4)
- ANKRD12 (ankyrin repeat domain 12)
- TMEM263 (transmembrane protein 263)
- ARID4B (AT-rich interaction domain 4B)
- FOXP1 (forkhead box P1)
- DPYD (dihydropyrimidine dehydrogenase)
- LRRC23 (leucine rich repeat containing 23)
- NEMF (nuclear export mediator factor)
- DNAH14 (dynein axonemal heavy chain 14)
- RPS27A (ribosomal protein S27a)
